Organism: Homo sapiens
Source: Harmonizome dataset NIBR DRUG-seq U2OS MoA Box Gene Expression Profiles
Set type: drug perturbation
Association: gene-drug perturbation associations by differential expression of gene following drug perturbation
Measurement: gene expression by RNA-seq

Increased expression (7):
- TIMM8B (translocase of inner mitochondrial membrane 8 homolog B)
- RPL28 (ribosomal protein L28)
- LGALS1 (galectin 1)
- ENAM (enamelin)
- SNU13 (small nuclear ribonucleoprotein 13)
- MYL6 (myosin light chain 6)
- FAU (FAU ubiquitin like and ribosomal protein S30 fusion)

Decreased expression (2):
- ZSCAN18 (zinc finger and SCAN domain containing 18)
- REV1 (REV1 DNA directed polymerase)

Gene set: AB-61-FY15_0.1uM
Dose=0.1uM (Novartis)
